Organism: Homo sapiens
Source: Harmonizome dataset Tahoe Therapeutics Tahoe 100M Perturbation Atlas
Set type: drug perturbation
Association: gene-drug perturbation associations by differential expression of gene following drug perturbation
Measurement: gene expression by RNA-seq

Increased expression (100):
- HSP90AB1 (heat shock protein 90 alpha family class B member 1)
- EIF1 (eukaryotic translation initiation factor 1)
- ELL2 (elongation factor for RNA polymerase II 2)
- PABPC1 (poly(A) binding protein cytoplasmic 1)
- OGA (O-GlcNAcase)
- RPL4 (ribosomal protein L4)
- GOLGA4 (golgin A4)
- PTMA (prothymosin alpha)
- ERRFI1 (ERBB receptor feedback inhibitor 1)
- NAMPT (nicotinamide phosphoribosyltransferase)
- RBM39 (RNA binding motif protein 39)
- SPAG9 (sperm associated antigen 9)
- SLC6A6 (solute carrier family 6 member 6)
- RB1CC1 (RB1 inducible coiled-coil 1)
- RNMT (RNA guanine-7 methyltransferase)
- BHLHE40 (basic helix-loop-helix family member e40)
- NPM1 (nucleophosmin 1)
- NECTIN2 (nectin cell adhesion molecule 2)
- RPS2 (ribosomal protein S2)
- ZNF292 (zinc finger protein 292)
- KLF7 (KLF transcription factor 7)
- RBPJ (recombination signal binding protein for immunoglobulin kappa J region)
- EGR1 (early growth response 1)
- PRRC2C (proline rich coiled-coil 2C)
- CD109 (CD109 molecule)
- PTPN1 (protein tyrosine phosphatase non-receptor type 1)
- FAM13A (family with sequence similarity 13 member A)
- DOT1L (DOT1 like histone lysine methyltransferase)
- BASP1 (brain abundant membrane attached signal protein 1)
- NUP58 (nucleoporin 58)
- LOC112694756 (uncharaterized LOC112694756)
- LCORL (ligand dependent nuclear receptor corepressor like)
- CLEC1B (C-type lectin domain family 1 member B)
- CHD1 (chromodomain helicase DNA binding protein 1)
- TMF1 (TATA element modulatory factor 1)
- FTH1 (ferritin heavy chain 1)
- DUSP6 (dual specificity phosphatase 6)
- HIF1A (hypoxia inducible factor 1 subunit alpha)
- RPS18 (ribosomal protein S18)
- MIS18BP1 (MIS18 binding protein 1)
- NFKBIZ (NFKB inhibitor zeta)
- NGLY1 (N-glycanase 1)
- IRS2 (insulin receptor substrate 2)
- ZNF148 (zinc finger protein 148)
- RTN4 (reticulon 4)
- MATR3 (matrin 3)
- RNF220 (ring finger protein 220)
- LOX (lysyl oxidase)
- SYAP1 (synapse associated protein 1)
- USP3 (ubiquitin specific peptidase 3)
- TAF1D (TATA-box binding protein associated factor, RNA polymerase I subunit D)
- CLPTM1 (CLPTM1 regulator of GABA type A receptor forward trafficking)
- PER1 (period circadian regulator 1)
- PPP1R15A (protein phosphatase 1 regulatory subunit 15A)
- KMT2E (lysine methyltransferase 2E (inactive))
- RBM25 (RNA binding motif protein 25)
- FHIP1A (FHF complex subunit HOOK interacting protein 1A)
- SRRM2 (serine/arginine repetitive matrix 2)
- SRP54 (signal recognition particle 54)
- AKAP9 (A-kinase anchoring protein 9)
- YBX3 (Y-box binding protein 3)
- WDR45B (WD repeat domain 45B)
- PJA2 (praja ring finger ubiquitin ligase 2)
- TXNIP (thioredoxin interacting protein)
- JUN (Jun proto-oncogene, AP-1 transcription factor subunit)
- ZFC3H1 (zinc finger C3H1-type containing)
- ANLN (anillin, actin binding protein)
- FOXO3 (forkhead box O3)
- MINDY2 (MINDY lysine 48 deubiquitinase 2)
- CHIC2 (cysteine rich hydrophobic domain 2)
- RNF149 (ring finger protein 149)
- KMT2C (lysine methyltransferase 2C)
- ARRDC3 (arrestin domain containing 3)
- EZR (ezrin)
- NAP1L1 (nucleosome assembly protein 1 like 1)
- SGO2 (shugoshin 2)
- CKAP2 (cytoskeleton associated protein 2)
- RPS12 (ribosomal protein S12)
- ACBD3 (acyl-CoA binding domain containing 3)
- PNISR (PNN interacting serine and arginine rich protein)
- EIF4H (eukaryotic translation initiation factor 4H)
- TOP2A (DNA topoisomerase II alpha)
- AKAP12 (A-kinase anchoring protein 12)
- TOP2B (DNA topoisomerase II beta)
- RPL14 (ribosomal protein L14)
- MT2A (metallothionein 2A)
- POLR2A (RNA polymerase II subunit A)
- KLF6 (KLF transcription factor 6)
- ETS1 (ETS proto-oncogene 1, transcription factor)
- PPFIA1 (PPFI scaffold protein A1)
- KDM5C (lysine demethylase 5C)
- CCNL1 (cyclin L1)
- SRRM1 (serine and arginine repetitive matrix 1)
- MARCHF6 (membrane associated ring-CH-type finger 6)
- AMN1 (antagonist of mitotic exit network 1 homolog)
- BCLAF1 (BCL2 associated transcription factor 1)
- ZNF654 (zinc finger protein 654)
- NOP58 (NOP58 ribonucleoprotein)
- HNRNPDL (heterogeneous nuclear ribonucleoprotein D like)
- EYA1 (EYA transcriptional coactivator and phosphatase 1)

Decreased expression (100):
KCNMA1, CDH13, FN1, COL5A1, VIM, EXT1, ASPH, COL6A1, NAV1, HMGA2, NDRG1, COL6A3, SIPA1L3, MYO10, TRIO, NALF1, IGF2, AHNAK, CD44, CXCL8, GLIS3, RAI14, MAML3, GAPDH, DIAPH2,
ACTG1, CLMP, AGAP1, PITPNC1, DST, ATXN1, HSP90AA1, AFF3, ANXA2, LAMB3, TMSB10, PTK2, COL6A2, TANC2, TPT1, PLOD2, HSPA5, PFKFB4, FMN1, EGFR, FRMD4A, LPP, ZBTB20, GNB1, BCAT1,
PGK1, DTNA, IL1RAPL1, GBE1, RAD51B, ARHGAP22, TPM1, LAMC1, SPOCK1, P4HB, ITPR2, ITGA3, PRKCA, KIAA1549L, CCDC91, RFX8, COL7A1, BICD1, VCL, HNRNPA2B1, IMMP2L, NAV3, RRM2, APBB2, ANTXR1,
KCNQ5, PDIA3, DCBLD2, COL1A1, CUX1, RBMS3, MAP1B, JARID2, F3, IGF1R, ANKRD11, CDK6, CAPN2, INTS6, WWOX, ATG7, MSN, PRSS23, PHLDA1, TENM2, GRB10, CFAP20DC, MMP14, HMGA1, TPM4

Gene set: Nafamostat (mesylate)_HOP62
Nafamostat (mesylate) perturbation in HOP62 cell line (Tahoe Therapeutics)
